AD-51-LE62_0.1uM
Homo sapiens, Harmonizome dataset NIBR DRUG-seq U2OS MoA Box Gene Expression Profiles

Dose=0.1uM, Racepinephrine, alpha-Adrenoceptor Antagonists targeting ADRA1B (Novartis, 838)

Link: https://pubchem.ncbi.nlm.nih.gov/compound/838
Set type: drug perturbation
Association: gene-drug perturbation associations by differential expression of gene following drug perturbation
Measurement: gene expression by RNA-seq

Increased expression (9):
- ACRV1 (acrosomal vesicle protein 1)
- RPL37A (ribosomal protein L37a)
- TRMT112 (tRNA methyltransferase activator subunit 11-2)
- ID3 (inhibitor of DNA binding 3)
- CRYAB (crystallin alpha B)
- CENPN (centromere protein N)
- APRT (adenine phosphoribosyltransferase)
- DDTL (D-dopachrome tautomerase like)
- KRT81 (keratin 81)

Decreased expression (1):
- RPL11 (ribosomal protein L11)
